# Chd2 Effect Remodelling Developmental GSE96661 1

Organism: Mus musculus
Source: Enrichr library RNAseq Automatic GEO Signatures Mouse
Set type: genes differentially expressed between conditions of a GEO RNA-seq study

Up-regulated or higher (250):
Septin1, Tpd52, Odf2, Ucp2, Dtx3l, Marcks, Zfp953, H2-T7, Nipsnap2, Eif4b, Mia, Klf9, Cln5, C77370, Kif13a, Scamp1, Pls3, Rps2-ps10, Tmed2b, Mllt3, Cdh1, Sh3d19, Arfgef1, Sox2, Bcl6b,
Apoe, Nsmaf, Kmt2c, C2cd5, Setx, Esrp1, Rpl22l1, L2hgdh, Tet1, Eef1a1, Rcan1, Pla2g7, Cds2, Pmel, Nf2, Dpysl5, Ipmk, Mycbp2, Bltp1, Ap1m2, Dr1, Kitl, Gm2451, Plk4, Dnajb14,
Ccdc47, Slc2a3, Atg4b, Kif1a, Jade3, Arl8b, Rpl36a-ps1, Lrig3, Enah, Snx30, St14, Rbm3, Atp5f1a, Gbp2, Lims1, Bicdl1, P4hb, Lima1, RP23-325D10.3, Tmf1, Iars1, Ly6g6e, Etnk1, Cldn4, Ptbp2,
Mogs, Nedd4, Sptbn2, Tdp2, mt-Co1, Tmeff1, Notch3, Gm11478, Rragb, Gm5148, Dmtn, Lztr1, Oxct1, Ivns1abp, Adipor1, Gm9923, Slc44a1, Tbc1d5, Dst, Pdzd4, Furin, Lrrc34, Ulk1, Rpl39, Plxnb1,
Cldn7, Crb3, Pik3cb, Arrdc3, Gm20784, Gm6433, Mt1, Perp, Usp11, mt-Nd4l, Fstl1, Cep170b, Rtn3, Bcor, Fn1, Kat6b, Tmem47, Col18a1, Ell2, Smchd1, Trh, Aldh2, Gprasp1, Gm5940, GM21897,
Mid1, Dtx1, Rps18-ps3, 9430015G10Rik, Yes1, Laptm4b, Nrp2, Phaf1, Ddah2, Ldhb, Smurf2, Ppp1r15b, Gk, Pign, Galnt3, Rpl39-ps1, Slc40a1, Rab5b, Cldn6, Itga6, Gm15427, mt-Nd4, Gm28539, Zfp422, Ap1s3,
Bbx, Gm45234, Creb1, Gpc3, Tmed5, Hexa, Cd24a, Tbata, Dsg2, Uap1l1, Ifitm1, Zfand5, Sdc4, Dsp, Gm14434, Setd5, Dgka, Gm42927, Dnajc6, Gm21378, B4galnt4, Gnas, Senp6, Atxn1l, GM20388,
Rpl23a-ps3, Macroh2a1, Sfrp1, Cdc50b, Serbp1, Chmp4c, Gm10233, Tbc1d13, Cmas, Lrp2, Mdn1, Sec16a, Nherf2, Pcolce2, Klf8, Slc38a6, Sox4, Ftl1, Slc4a11, Zfp638, Sfn, Gm17132, Elf1, Ei24, Zfp251,
Fgd4, Crk, Gm4366, Cox7a2l, Ablim1, Prdm1, Sestd1, Igf2bp3, Rps7, mt-Nd6, Lamb1, Znrf1, Pdcd5-ps, Txndc11, Atf4, Ybx2, Prrc2b, Usp21, Slc6a6, Ramp2, Tnks2, Vcan, Haus1, Wasf3, Otx2,
Lefty2, Tagln, Sash1, Tek, Bach1, Pcmtd1, Miga1, Lefty1, Erdr1x, Alkbh5, Flna, Tceal9, Ptprs, Ppp1r1a, Sft2d2, Pgap1, Stx3, Tmed8, Wtap, Hook1, Tpt1, Celf5, Tomm20, mt-Nd5, Shroom2

Down-regulated or lower (250):
Gm8186, Cenpv, Kdelr3, Stmn2, Gsta3, Tomm22, Pnp, Stag3, Upp1, Nlrp9b, Mest, Fkbp11, Ap1s1, Ercc3, Phldb1, Ceacam20, Prps2, Slc4a5, Acp6, Sfmbt2, Tcof1, Nolc1, Ctnnal1, Dus3l, Endog,
Ndufv1, Zeb1, Ldah, Klhl13, Plcd1, Gm7993, Cfl2, Eif3c, Atox1, Ly6a, Polr1d, Etfb, Tcea3, Aimp2, Bcap31, Cdc20, Gm20479, Col4a2, Rbm38, Ly6e, Psmd12, Necap1, Selenow, Nol12, Fth1,
Snx3, Smn1, Inhbb, Gm20521, Eif3b, Eif1ad6, Gstp2, Myl4, Plet1, Acaa2, Odc1, Impdh1, Slc38a4, Tfg, Rbm19, Atp5f1c, Vill, Prpf31, Dap3, Mospd3, Gm9755, Folr1, Ccdc124, Ccn2, Cntfr,
Tuba3a, Chd2, Dbi, Lrrc59, Suclg1, Cyb5b, Lmo7, Mrps35, Psmd3, Aurka, Cyrib, Rasgrp2, Ciao2a, Sf3b4, Scd1, Mapt, Mylpf, Cdc6, Txnip, Rbmxl2, Gins4, Nup85, Trmu, Nif3l1, Pdgfa,
Fam43a, Got2, Manba, AC245272.1, Ak2, Jpt1, Gm12418, Farsa, Cotl1, Atf5, Tspan9, Dut, Erf, Zscan4a, Ahcy, Xbp1, Atp6-ps, Actb, Arvcf, Myo1g, Cacng7, Rpl17-ps9, Itga3, Gm5620, Dhcr24,
Akr1b8, Ddah1, Uqcrc1, Cluh, Pdcd11, Steap3, Arhgdib, Vim, Gcsh, Gm7666, Slc47a1, Tmem72, Mcm10, Bkgd, Hmox1, Pdia6, Pold2, Rhox5, Glul, Vars1, Fbxw8, Pramel6, Gfpt2, Zfp622, Gtf2e1,
Chchd2, Mrpl37, Tuba1b, Dlst, Ppa1, Sgk1, Timm17a, Sap18b, Rsrp1, Dysf, Akr1b1, Lxn, Plk1, Pttg1, Mfge8, Pclaf, Lap3, Gsta4, Cdkn1c, Pgam1, Supt20, Msln, Arl14epl, Slc19a1, Abat,
Zw10, Mcm4, Rpl39l, Twf2, Ccne1, Lrwd1, Mtap, Isyna1, Socs3, Ndufa9, Pcolce, Nabp1, Wrap53, Calml4, Cyp2s1, Ptges, Snrpa1, Cd37, Ccnd3, Ndufs7, Arrdc4, Ass1, Cetn3, Glrx3, Nans,
Stat6, Mindy3, Rrbp1, Aard, Gm2026, Nr0b1, Shmt2, Fscn1, Elac2, Galnt2, Rarg, Ppp1r9b, Thyn1, Fam111a, Gabarapl2, Bop1, Serpinb9b, Hprt1, Slc25a4, Nup62cl, Gm10273, Gadd45gip1, Tkt, Bms1, Nek6,
Kars1, Dok2, Dnmt3b, Rcsd1, Pnp2, Mdk, Eef1akmt2, Igsf23, Parvb, Plac9, Fmr1nb, Znhit1, Idi1, Cpne5, Ak7, Dnmt3a, Adap1, Pgrmc1, Cphx1, Ncapd2, Limk1, Mdh2, Usp9y, Spp1, Aifm1

Study: GSE96661
